Organism: Homo sapiens
Source: Harmonizome dataset Tahoe Therapeutics Tahoe 100M Perturbation Atlas
Set type: drug perturbation
Association: gene-drug perturbation associations by differential expression of gene following drug perturbation
Measurement: gene expression by RNA-seq

Increased expression (100):
ITGA2, GAPDH, DCBLD2, CSTB, ENO1, SAMD4A, PARP14, RPS3, IFI6, DSG2, LAMB3, LAMC2, MACC1, TACSTD2, INPP4B, ALCAM, RPS12, HDAC9, LMO7, RPL12, SERPINB1, ANXA2, RPL4, RACK1, ASPH,
CD44, IFI27, TRIO, S100A6, ABL2, RPL37A, EFNA5, CAPN2, PLAUR, IFITM3, ATP1B1, MYL12A, NPM1, VGLL3, SGMS2, RPL19, GBE1, RPS19, ERC2, STAT1, RPS17, ZBTB38, KLF6, RPL32, ITGA3,
EXT1, NAV2, MACF1, SQSTM1, ERRFI1, S100A10, ANO6, DUSP6, RPL18, SMURF1, IFI44L, OSMR, DSPP, ARRDC3, MAP1B, DST, RALGPS2, MYO5B, COXFA4L3, AHNAK, IGF2BP2, PLOD2, RPL26, CLDN1, RPL36,
RPL9, SDC4, FER, HSP90AA1, NR3C1, NABP1, RASAL2, CTSS, RPL37, EGFR, KIAA1217, ARL6IP1, ARHGEF3, FHIT, CD63, SEPTIN9, SMIM14, CLDN4, ARHGAP5, S100A11, GLRX, SVIL, NR3C2, TUBB4B, RPL27

Decreased expression (100):
PTMA POTEF TSC22D2 HSP90B1 ERO1A RBPJ RPL35A FNDC3B GRB10 KMT2E RBM39 DYRK1A RNF145 TMSB10 FTL RBM25 VEGFA GFPT1 CALR ZNF207 SPAG9 FUT8 HMGA1 PTPRJ KDM5B
TOP1 TBL1XR1 MAP4K5 KLHL24 ARID4B ZFAND3 RHOA SLMAP TFG SREK1 HNRNPD FN1 MSI2 ADAM9 HNRNPU GOLGA4 FXR1 CERT1 USP3 EPS8 FAM13A MARCHF6 CCNL1 DHX15 COPA
HSPA5 WSB1 RNASE3 STRN3 SRPK2 PRRC2C MBOAT2 OGA KDM6A TPM4 DEK MAP4K4 ACBD3 LRRFIP2 GARS1 SMURF2 UBA6 WAC PPP1R13B SEC23A YY1 MYO6 PHLDA2 SSBP2 LIMCH1
ELF2 ANKRD11 FBXO11 CD109 RHEB CHD1 NAMPT KMT2C RLF UBE2E1 PIK3C2A MATR3 SETD5 ITCH PABPC1 HNRNPA2B1 KDM3A TRAF3 TRA2B RAB6A HSPB1 UBR5 TRA2A ZNF292 HNRNPA1

Set: Belzutifan_NCI-H2347
Belzutifan perturbation in NCI-H2347 cell line (Tahoe Therapeutics)
